# AE-19-ZK31_0.1uM

Organism: Homo sapiens
Source: Harmonizome dataset NIBR DRUG-seq U2OS MoA Box Gene Expression Profiles
Set type: drug perturbation
Association: gene-drug perturbation associations by differential expression of gene following drug perturbation
Measurement: gene expression by RNA-seq

Dose=0.1uM, Prinomastat, Angiogenesis Inhibitors;MMP-9 (Gelatinase B) Inhibitors;MMP-2 (Gelatinase A) Inhibitors targeting MMP2, MMP9, MMP14, MMP11, MMP15, MMP16, MMP17, MMP19, MMP23A, MMP20, MMP27, MMP28, MMP21 (Novartis, 466151)

Increased expression (4):
- PQBP1 (polyglutamine binding protein 1)
- CRYAB (crystallin alpha B)
- RPL29 (ribosomal protein L29)
- TRMT112 (tRNA methyltransferase activator subunit 11-2)

Link: https://pubchem.ncbi.nlm.nih.gov/compound/466151
